Silenced gene: RAB2B
Species: Homo sapiens
Database: CM4AI KOLF21J CRISPRi Gene Perturbation Atlas, Harmonizome

Up-regulated genes (259):
ABCA4 ABCB5 ACSM1 ACTG2 ACTL10 ADAM8 ADGRE5 ADRA1B AGT AHNAK2 AKR7A3 ALOXE3 ANKRD33 APOBEC4 ATG4B ATP1A4 B4GALNT1 BFAR BRD7 BRINP2 C11orf58 C4orf36 CAPN14 CAPZA2 CATIP
CAV1 CCDC197 CCDC27 CD6 CD79A CDC20B CDH17 CDH9 CDNF CFAP52 CFAP90 CHIT1 CHODL CIITA CLC CLEC2L CLEC4C CLRN1 CNTN6 COASY COIL COL11A2 COL8A2 CRIP3 CRYBA1
CSAG1 CSNK2A2IP CTF1 CTXN2 CXCR6 CYB561 CYP2C19 CYTH4 DNAH12 DNAI7 DPF3 DPRX DRC5 DUOX2 DUSP26 DUSP9 DYNC2I1 EBLN1 EEF1D EGFL8 EPOP ERMN ETV2 EVPLL FAM151A
FBXO40 FCRL5 FGF16 FITM1 FNDC9 FOXP3 FYTTD1 G6PD GABRB1 GADL1 GAL GBX2 GDF9 GDPD5 GDPGP1 GJA5 GLMN GNA12 GNA15 GOLGA6L4 GPR62 GPR75 H2BW2 H3C13 HCRTR2
HES7 HPR HRK HSPA5 HTR3E HTRA3 IFT80 IGSF10 IL18R1 IL23R IL36G ITGB3BP IZUMO4 KCND3 KCNIP3 KLK1 L3MBTL2 LACTB LAIR1 LBX2 LGALS4 LOC114841035 LORICRIN LRRD1 LRRK2
LRTM1 LSM8 MAEL MAP10 MAP3K19 MASP2 MFSD2B MFSD6 MGAT4D MROH5 MRPL52 MS4A4A MSANTD1 MYO7B MYPN MZB1 NAF1 NELFA NFILZ NLRP1 NPIPA5 NPIPB7 NPY2R NTRK1 OAS3
OAZ3 OCRL ONECUT3 OPTN OR13A1 OR52A1 OR52H1 OTP PAGE4 PAX2 PDCD2 PDE1B PDXP PHF24 PHOSPHO2-KLHL23 PHYHIP PIGZ PLA2R1 PLN PLSCR2 PNMA3 PON1 PPEF2 PPIC PPP1R3C
PPP1R3E PPRC1 PRB2 PRL PROB1 PSG3 PSKH2 PSTPIP1 PTGES3L PTMA RABAC1 RBBP8 RBP5 RHEBL1 RLN1 RND1 RNPC3 ROBO2 RPL13A RPL3L RPS21 RPS6KB2 RUNX3 RUSC1 RWDD2A
S100A16 SEMA7A SERF1A SFTPA2 SHMT2 SIPA1L1 SLC13A5 SLC17A3 SLC52A3 SLC5A3 SLC5A7 SMPD2 SOST SPACA3 SPATA17 SPATA9 SPDEF SPDYC SPMIP8 SPRN SRGAP2B STARD5 SYCP1 TBC1D26 TBPL2
TEX29 TGM3 THBS4 TINCR TKTL1 TMEM134 TMEM150B TMEM156 TMEM215 TMEM272 TMEM38B TMEM45B TMEM79 TMPRSS11F TOMM7 TRPM1 TRPM8 TTC16 UBA7 USF1 UTS2B VMO1 VN1R1 XPC YTHDF1
ZFP37 ZFP57 ZFP92 ZNF219 ZNF350 ZNF730 ZNF784 ZNF835 ZNHIT3
